Gene set: ASXL2
Organism: Homo sapiens
Source: Harmonizome dataset CM4AI KOLF21J CRISPRi Gene Perturbation Atlas
Set type: gene perturbation
Association: gene-gene perturbation associations by differential expression of gene A following perturbation of gene B
Measurement: gene expression by RNA-seq
additional sex combs like transcriptional regulator 2. ASXL2 is a human homolog of the Drosophila asx gene. Drosophila asx is an enhancer of trithorax (see MIM 159555) and polycomb (see MIM 610231) (ETP) gene that encodes a chromatin protein with dual functions in transcriptional activation and silencing (Katoh and Katoh, 2003 [PubMed 12888926]).[supplied by OMIM, Sep 2009] (NCBI Entrez Gene Database, 55252)

Increased expression (291):
ZNF99, RUNDC3A, PKD1L1, PCDHGB3, SGPP2, LMO1, FOXR1, PAX2, GYPB, USP50, TDRD6, TDRD1, C2orf80, PGBDF, CELA3A, CETN1, MS4A6E, PIGZ, CFHR4, HRH1, FOLR1, COL20A1, MYBPHL, XAF1, SCN2B,
IL22RA1, UGT1A8, NLRP10, TMEM71, BTBD18, GPT, ANXA2R, PITX3, PRG2, DCST1, GPRASP1, GALNT9, ZNF396, RAB7B, IL33, AHSG, RNASEL, ALDH8A1, SHISA7, CELA1, CCDC38, TCP11, LRRC66, ATOH1, LGALS9,
MYO1A, CPLX3, KLLN, SLC22A7, SLC10A6, SSX1, SPMIP10, HTD2, ALPG, GOLGA6L7, TRPC7, HOXC13, STX11, GSG1L, TMPRSS6, NBPF14, ASB4, WNT16, XKR3, GMCL2, TOMT, SMIM47, FAM240C, ANKRD42-DT, REELD1,
IQCN, IHO1, ACP4, STPG3, TMEM225B, CABCOCO1, CBLIF, TBXT, KHDC1L, KCND1, GAPDHS, DAO, CHRD, TNFRSF19, TRIM67, IRF8, C5orf52, ARL5C, NKX2-5, ACTL8, RLBP1, ISM2, SPMAP2L, HPR, TUBA4B,
CCDC42, CNTN5, HNF1B, DLK2, PXDC1, GPR85, SAMD11, CLDN22, ARHGEF38, ANXA13, OR8D4, SPDYE6, ANXA9, LAIR1, MAGEB17, KCNC2, CDRT15L2, MLIP, P2RX7, HOPX, ENDOU, ITGBL1, PDCD1, CHRNA1, ANKRD33,
GDPD3, SLFN12L, SMIM17, ANKRD55, TF, IL9R, VSTM1, FNDC8, GFI1B, CCDC27, SLCO2A1, HHATL, CXCR5, GCOM1, CLEC4C, SLC11A1, NIPAL4, CEBPA, FAM209A, TDRD10, CLEC18C, GNA15, HAMP, TCEA3, LMOD2,
HCLS1, OR56A4, TULP2, PRSS38, A1CF, EFCC1, PFN4, TMEM86A, CLCA1, FGF16, ZBTB7C, MOG, RNF224, NMBR, NAT16, APOB, ALLC, RIIAD1, ATP6V0D2, GBX2, ANKRD2, OTP, SLC8A3, TMPPE, CHRM1,
EPX, AMER2, NUTM2A, DND1, NUTM2F, ROM1, VTCN1, PRRX1, SLC38A3, HSD11B1, PENK, SLC38A8, CORIN, RAI2, DCDC2B, RHOB, NDUFC2, PSME3IP1, MBD5, BNIP2, MT1H, TBC1D23, ABCD1, CDH22, ESR1,
FAM110D, SFXN3, TMPRSS5, NBPF10, MICAL2, ENKUR, IL18, LIN7A, SEMA4B, RPL5, UNC119, NAP1L4, NKAIN3, ARPC3, ZNRD2, WASL, VEPH1, BMPR1B, SMC5, PCK2, NUP188, ITPA, INPP1, FAM181B, PSMA2,
SMTNL2, ARHGEF26, GPATCH11, PDCD10, NEK7, CFAP100, NSDHL, BARX1, IER5L, COMMD2, RANBP3, PRICKLE2, BACE2, BTBD17, FAH, ZSCAN25, ROCK1, CTNNA2, ALYREF, OPA3, PIK3R2, RPL26L1, MTHFSD, CCNI, PHGDH,
PRKX, FCHSD1, RPL3, CDCA5, CSMD1, ZSWIM3, TMEM143, PPM1M, GHDC, GLI4, NECTIN3, SLC25A43, PROSER2, NUP155, CRIPTO, PTPN2, H2BC5, SLC30A5, TOR1A, MIGA1, MOSPD1, TUBB3, MBTPS1, WDR12, RAP1B,
EIF2AK1, PMAIP1, C17orf67, DOCK7, CACUL1, ABCA1, CRTC2, TGFBR3L, SMARCA5, MMP24, BSDC1, HCCS, YBX3, ZNF462, TFIP11, AASS

Decreased expression (168):
PPP1R3C, LCN10, ARHGEF15, PSD, GPR22, MAMDC4, CD300A, SH2D7, HORMAD2, LRRTM2, HSD17B1, P2RY11, GP1BA, ALAS2, GLRA3, LRRC38, ASAH2, SHBG, ANGPTL4, JPH2, OTX1, GAD1, CFAP53, CHRNA10, MYL7,
CLCN1, PI15, FAM167A, KLK14, CCNP, LECT2, C5, LRRC71, LEKR1, DECR2, LMNTD2, EXD1, APOBEC3G, RAG1, TTLL13, CARMIL3, RPS21-DT, FOSL2, KLK6, EQTN, ITGA11, TAS2R31, GNG11, OASL, ITK,
SDS, SCML1, ZNF230, ZNF512, ITPRID2, ZNF813, PANK1, KATNB1, PLCB2, SCN4A, STOX1, CNNM1, FOXJ1, LIF, TMEM102, WDR88, ZBTB22, HBQ1, STXBP5L, RAD23A, RIBC2, RAPGEF5, TUBGCP6, DCAF12L1, TESK2,
TMEM35A, NDE1, ASXL2, MPPE1, CCNJL, SNX12, PLCB4, DDIT4L, LYSMD2, TAF6, TEF, WWOX, DPY19L1, KLHL12, PRP4K, SNX18, CMTM8, COMMD1, PPM1B, ERICH5, CIMAP3, EML1, SELENOK, APOBEC3F, H4C11,
VSTM4, SOX8, EVI2B, SLC25A27, NWD1, SACK1B, LIME1, DNAI1, CYP1B1, DGCR6, EOLA1, C1orf167, ARRDC3, ADCY2, KNDC1, NAA15, FBXO16, GASK1A, MPZL3, MIPEP, MYG1, TRIM37, ITGA7, MDC1, PAN3,
NEFM, MECP2, MTHFD1, DCP1A, ZNF548, ARMCX1, CCSER1, SNTG1, MAPK14, VSNL1, ECI2, EIPR1, SUGCT, CKAP2, SGTA, LAYN, EXOC8, C1orf54, B9D2, MAOB, UROS, TARBP2, OSGEPL1, PDE10A, TMEM140,
ATP6V0A1, GALM, LSAMP, TTC31, IL15, MAP1LC3B, SGO1, LPL, SNX10, ANTXR1, ZNF836, CHD6, REPS2, GLI3, GPHRB, TENM2, S100A10, CFAP251
